# MGS681 Human young adult vast lat male v female GSE25941

Organism: Homo sapiens
Source: Enrichr library SysMyo Muscle Gene Sets
Set type: genes differentially expressed in disease samples or models against controls
Resource: http://sys-myo.rhcloud.com/

Up-regulated or higher (177):
ACSM5, ADPRHL1, ADPRM, AIMP2, ALDH1A1, AMN1, AOX1, ARK2N, ASB15, ASH1L-AS1, ATRNL1, BBLN, C2orf42, CA2, CAAP1, CCDC6, CCT6B, CD38, CD99P1, CDC73, CENPL, CFAP68, CHIC1, CHN2, CLK1,
CLN8, CMAS, COMMD10, CTD-2284J15.1, CTNNBIP1, CYP11A1, DAAM2, DDX3Y, DIRC3, DUSP4, EHD3, EIF1AY, ELP6, EZR, FAM3B, FAM53B-AS1, FAT4, FMO3, FOXM1, FTSJ3, FUT8, GGT7, GINS3, GNG12, GNL1,
GPATCH2L, GPD1, GRTP1-AS1, H2AC6, H2BC21, HDAC8, HS3ST2, HYAL4, IKBKB, ILF3-DT, IMPACT, ING3, IRX3, KBTBD11, KDM5D, KIAA1586, KIF11, KIF1B, KYAT3, LIMCH1, LINC02984, LPXN, LRIF1, LRP12, MAN1B1-DT,
MAPK8, MED6, MIMS2, MMADHC, MTHFD2, MTPN, MYO19, NAA40, NABP2, NAP1L2, NCAM1, NDC80, NDFIP2, NDRG4, NEFM, NTNG2, NUCB1, NUP50-DT, NUSAP1, OGFRL1, OIP5, OPRD1, P2RY8, PANX1, PAQR3,
PGK1, PHTF2, PIGW, PKP2, PMAIP1, POLB, PON2, PPHLN1, PRKY, PYM1, QTMAN, RAPH1, RASSF5, RCAN2, RND3, RP1-153G14.4, RP1-39G22.7, RP11-111K18.2, RP11-318A15.2, RP11-43F13.1, RP11-45P15.4, RP11-96H19.1, RP5-1068E13.7, RPRML, RPS4Y1,
RWDD2B, S100A2, SALL2, SAR1B, SCN4A, SEC24A, SEC24B-AS1, SEPTIN11, SETDB2, SHISA2, SHLD1, SLC25A5-AS1, SLC51A, SLFN5, SNHG14, SNHG30, SOHLH2, SOS2, SPATS2L, SSH1, STK39, SUSD5, SZRD1, TAF9B, TBCEL,
TBL1Y, TMEM163, TMEM165, TMEM225B, TMEM266, TNFAIP6, TOLLIP-DT, TPI1, TRIP4, TSPAN3, TSPAN5, TTC13, TTPAL, TTTY10, TTTY14, TULP4, TXLNGY, USP15, USP9Y, UTY, WEE2-AS1, WFDC21P, WWP1, ZNF273, ZNF682,
ZNF92, ZSCAN12

Study: GSE25941
